Set: Peripherally Engraft Irradiation Gfp GSE108569 1
Species: Mus musculus
Database: Enrichr library RNAseq Automatic GEO Signatures Mouse
Study: GSE108569
Set type: genes differentially expressed between conditions of a GEO RNA-seq study

Up-regulated or higher (250):
AB124611, Acot9, Acsl1, Actr3, Adam19, Adam22, Adam33, Adamts10, Adgb, Adgre1, Afdn, Ahr, Aldh2, Alpk1, Antxr2, Aph1c, Apobec1, Arhgap15, Arhgap18, Arhgap19, Arhgap6, Arhgef3, Atosa, Atp2b1, Atrnl1,
Bag3, Bcl2a1b, Bcl6, Bltp2, Bltp3b, Blvrb, C2cd5, C920009B18Rik, Calm1, Cavin4, Ccl12, Ccr1, Cd300ld3, Cdc42bpg, Clec2d, Clec2i, Clec7a, Clic4, Col14a1, Cp, Cpne2, Cpq, Crem, Csprs, Ctnna1,
Ctsc, Ctse, Cxcl10, Cxcl16, Cxcr4, Cyb5r1, Cyp4f16, Cyria, Cyth1, Dab2, Dapk1, Dclre1c, Dennd1a, Dennd2d, Dnaaf9, Dnaja1, Dnaja4, Dnajb1, Dnajb14, Dnase1l1, Dram1, Dse, Eps15, Eps8, Errfi1,
Esyt1, Ets2, Ext1, F2rl2, Fam110b, Fam20c, Fap, Fgd6, Fgf2, Fgl2, Fos, Foxn2, Frmd6, Fzd7, Galc, Galnt3, Gbp8, Gdf3, Gm11427, Gm15568, Gm16353, Gm8369, Grk6, Gstm1, Gvin1,
Gvin3, H3f3b, H60b, Hacd4, Hdac7, Hdac9, Hip1, Hivep2, Hspa1a, Hspa1b, Hspa4l, Hsph1, Id2, Ifi202b, Ifi204, Ifi205, Ifi211, Ifi47, Ifnar1, Igf1, Igsf6, Igsf9, Iigp1, Il10rb, Il1b,
Il2rg, Inpp4a, Iqgap2, Irak3, Itsn1, Kcna3, Kcnj9, Mpp1, Krr1, Lilra5, Lilrb4a, Lilrb4b, Lrp6, Ltbp3, Ly9, Lyz2, Maco1, Man2a1, Mdfic, Med11, Hgf, Mmp14, Mrc1, Ms4a6b, Msr1,
Myh10, Myo5a, Myof, Nampt, Nceh1, Ndst1, Nedd9, Negr1, Nlrc4, Nlrc5, Nrp1, Ntng2, Oas1g, Oas2, Ocrl, Osbpl3, P2ry14, Paox, Pcgf2, Pf4, Pgap1, Pgap6, Pla2g7, Plau, Plin2,
Plk2, Pltp, Plxna1, Plxnc1, Pmepa1, Psd3, Pstpip2, Ptger4, Ptprc, Pxdc1, Rai14, Rap2b, Rasa2, Rbbp8, Rbms1, Rbpj, Reps2, Rftn1, Ripor2, Rnf150, Rnf213, Rsad2, Rtcb, Rtp4, Samd9l,
Samhd1, Sash1, Sat1, Spic, Serpinb8, Sh2d1b1, Sh3bgrl, Shtn1, Siglec1, Slamf7, Slc16a10, Slc26a11, Slc2a6, Slc44a1, Slfn5, Smim14, Snap23, Sorbs3, Sorl1, Spats2l, Srgn, St8sia4, Stab1, Stom, Stx16,
Tasl2, Tbc1d8, Tgfbi, Tgtp2, Thap6, Ticrr, Tiparp, Tle1, Tlr2, Tlr8, Tmem176b, Tmem221, Tnfaip8, Trps1, Trpv4, Ubb, Utp14b, Utrn, Vcam1, Vmp1, Vps13c, Wwp1, Xylt2, Zfp704, Zmynd15

Down-regulated or lower (250):
Selplg, Slc25a37, Pear1, Il7r, Gm32858, Bcl9l, Nav3, Pycard, Tppp, Myo18b, Zfp697, Adora3, Lrrc39, Nbea, Arsg, Kcnma1, Arhgef40, Gm3298, Col6a3, Tmem204, Ahdc1, Atp8a2, Ildr2, Rxfp1, Creb3l2,
Htra3, Snph, Angptl2, Pcdhga6, Col15a1, Mymk, Or5m11b, 8030423J24Rik, Klhdc8b, Mgll, Tom1l1, Entpd1, Dclk2, Tln2, Sema4g, Amotl1, Cmya5, Engase, Syt6, Lag3, Pcdhga11, Styxl2, Th, Mlec, Sv2a,
Crybb1, Nfia, Sall3, Col27a1, Scn1b, Gal3st4, Lpcat3, Glis3, Abi3, Arhgap5, Upk1b, Adgrg1, Sdk1, Khdrbs3, Zbtb18, Gm2237, Fchsd2, Pard3b, Nav2, Bin1, Tlr3, Frmd4a, Gm3411, Kng2, Nectin2,
2610042L04Rik, Or11i1, Gm3468, D7Ertd443e, Zfp69, Ralgps1, Cds1, Tef, Jam2, Ajm1, Tfpi, Klhl3, Gpr84, Maml3, Prkab1, P3h2, Cacna1s, Adcy8, Ric3, Chst8, Scamp5, Pag1, Sort1, Rasal2, Iffo1,
Prkca, Naalad2, Pde1b, Smap2, Gm10409, Slc5a10, Dlg5, Itgb3, Slco4a1, Zfp36l3, Garnl3, Fscn1, Cd37, Pld1, Mras, Kcnd1, Gm3020, Slc46a1, Scoc, Mboat1, Mpi, Liph, Slc35e3, Sgce, Sparc,
Bahcc1, Trim2, Gabbr1, Nova1, Cdk2ap1, St3gal2, Rbfox1, Ctsf, Prox1, Slc1a3, Tpbgl, Pros1, Peg10, Cd34, Pcdhgb4, Thrsp, Pcdhga5, Tmc7, Ccdc62, Gm6644, Ppm1l, Syngr1, Sec16b, Olfml3, Adarb1,
Neo1, Serpine2, Slamf1, Tnfrsf21, Rasgrp3, Itgam, Plcl1, Spns2, Mlxipl, Siglech, Atp8b1, Phgdh, Scube1, Polr1a, Magi1, P2ry12, Plpp1, Gm3029, Klf12, Dlc1, Csmd3, Mlph, Tmem64, Smad7, Epb41l2,
Plcb2, Arvcf, Gm8206, Arhgap29, Ppm1f, Gm15575, Tal1, Klk8, Eya4, Cd180, Tmem119, Cd164, Ptprm, Dagla, Duoxa1, Postn, Myo19, Hlf, Rasal3, Ebf3, Jup, Dip2b, Gp9, Pik3r1, Cxxc5,
Hspa12a, Zfpm1, Ptgs1, Slc2a5, Zhx3, Mmp28, Abhd17c, Vsir, Ckb, Adamtsl2, Snta1, Snn, Ecscr, Tmem44, Arhgap32, Ablim1, Ak1, Atmin, Fgf11, Pde10a, Foxk2, Tgfa, Daglb, Atp6v0a2, Chn2,
Klk12, Cdh23, Adamts16, Mical3, Gm3252, 4930469B13Rik, Cacna1a, Eng, Gm18988, Ttc9, Lrrc3, Bmf, Ptgfrn, Eeig2, Dusp8, Ldhb, Kcnj12, Plxdc2, Numb, Ache, Clstn1, Csf1, Csnk1e, Sall1, Bmpr1a
